# Neratinib_HepG2/C3A

Organism: Homo sapiens
Source: Harmonizome dataset Tahoe Therapeutics Tahoe 100M Perturbation Atlas
Set type: drug perturbation
Association: gene-drug perturbation associations by differential expression of gene following drug perturbation
Measurement: gene expression by RNA-seq

Neratinib perturbation in HepG2/C3A cell line (Tahoe Therapeutics)

Increased expression (100):
- C3 (complement C3)
- CPE (carboxypeptidase E)
- VMP1 (vacuole membrane protein 1)
- FBF1 (Fas binding factor 1)
- HSP90AB1 (heat shock protein 90 alpha family class B member 1)
- SERPINA3 (serpin family A member 3)
- TF (transferrin)
- APLP2 (amyloid beta precursor like protein 2)
- PCBP2 (poly(rC) binding protein 2)
- SERPINA1 (serpin family A member 1)
- MAP4K4 (mitogen-activated protein kinase kinase kinase kinase 4)
- PEG10 (paternally expressed 10)
- SERPINE1 (serpin family E member 1)
- VEGFA (vascular endothelial growth factor A)
- RPS12 (ribosomal protein S12)
- FAM107B (family with sequence similarity 107 member B)
- WDR43 (WD repeat domain 43)
- HSP90AA1 (heat shock protein 90 alpha family class A member 1)
- TNS1 (tensin 1)
- GPC6 (glypican 6)
- BNIP3 (BCL2 interacting protein 3)
- ID2 (inhibitor of DNA binding 2)
- ITGAV (integrin subunit alpha V)
- ITGB1 (integrin subunit beta 1)
- DSPP (dentin sialophosphoprotein)
- ATP1A4 (ATPase Na+/K+ transporting subunit alpha 4)
- PTPRM (protein tyrosine phosphatase receptor type M)
- SCN9A (sodium voltage-gated channel alpha subunit 9)
- EIF4B (eukaryotic translation initiation factor 4B)
- EEF2 (eukaryotic translation elongation factor 2)
- HSPD1 (heat shock protein family D (Hsp60) member 1)
- NKD1 (NKD inhibitor of Wnt signaling pathway 1)
- RPL3 (ribosomal protein L3)
- AHSG (alpha 2-HS glycoprotein)
- ANKRD1 (ankyrin repeat domain 1)
- TNFAIP3 (TNF alpha induced protein 3)
- TCIM (transcriptional and immune response regulator)
- PDLIM5 (PDZ and LIM domain 5)
- MAML2 (mastermind like transcriptional coactivator 2)
- BCL2L1 (BCL2 like 1)
- KTN1 (kinectin 1)
- PHLDA1 (pleckstrin homology like domain family A member 1)
- ARHGAP9 (Rho GTPase activating protein 9)
- SET (SET nuclear proto-oncogene)
- ASXL1 (ASXL transcriptional regulator 1)
- TNS3 (tensin 3)
- DNAH17 (dynein axonemal heavy chain 17)
- TOMM20 (translocase of outer mitochondrial membrane 20)
- SEPTIN9 (septin 9)
- GPAM (glycerol-3-phosphate acyltransferase, mitochondrial)
- NCOA2 (nuclear receptor coactivator 2)
- LUC7L3 (LUC7 like 3 pre-mRNA splicing factor)
- NFE2L1 (NFE2 like bZIP transcription factor 1)
- PACS1 (phosphofurin acidic cluster sorting protein 1)
- LMCD1 (LIM and cysteine rich domains 1)
- SELENOP (selenoprotein P)
- CALD1 (caldesmon 1)
- CCNY (cyclin Y)
- ZEB1 (zinc finger E-box binding homeobox 1)
- PPP3CA (protein phosphatase 3 catalytic subunit alpha)
- LCOR (ligand dependent nuclear receptor corepressor)
- SRGAP1 (SLIT-ROBO Rho GTPase activating protein 1)
- EGR1 (early growth response 1)
- EIF4G1 (eukaryotic translation initiation factor 4 gamma 1)
- CRY1 (cryptochrome circadian regulator 1)
- PTPN12 (protein tyrosine phosphatase non-receptor type 12)
- SCN1A (sodium voltage-gated channel alpha subunit 1)
- CDH2 (cadherin 2)
- MAPK1 (mitogen-activated protein kinase 1)
- EIF3A (eukaryotic translation initiation factor 3 subunit A)
- PICALM (phosphatidylinositol binding clathrin assembly protein)
- EHBP1 (EH domain binding protein 1)
- SLC23A1 (solute carrier family 23 member 1)
- ACTR3 (actin related protein 3)
- MATN3 (matrilin 3)
- FLNB (filamin B)
- CCN2 (cellular communication network factor 2)
- NPM1 (nucleophosmin 1)
- FILIP1L (filamin A interacting protein 1 like)
- COL27A1 (collagen type XXVII alpha 1 chain)
- ADIPOR2 (adiponectin receptor 2)
- EIF5B (eukaryotic translation initiation factor 5B)
- TMBIM6 (transmembrane BAX inhibitor motif containing 6)
- HNRNPA1 (heterogeneous nuclear ribonucleoprotein A1)
- BCLAF1 (BCL2 associated transcription factor 1)
- ZFP36L1 (ZFP36 like 1 zinc finger CCCH-type)
- FARP1 (FERM, ARH/RhoGEF and pleckstrin domain protein 1)
- RPS7 (ribosomal protein S7)
- DLC1 (DLC1 Rho GTPase activating protein)
- SRSF11 (serine and arginine rich splicing factor 11)
- UBXN4 (UBX domain protein 4)
- PPP1R9A (protein phosphatase 1 regulatory subunit 9A)
- SKIL (SKI like proto-oncogene)
- CYB5R3 (cytochrome b5 reductase 3)
- SMARCA1 (SNF2 related chromatin remodeling ATPase 1)
- MYH9 (myosin heavy chain 9)
- TUFT1 (tuftelin 1)
- CAMK2N1 (calcium/calmodulin dependent protein kinase II inhibitor 1)
- JMJD1C (jumonji domain containing 1C)
- PAWR (pro-apoptotic WT1 regulator)

Decreased expression (100):
- TPT1 (tumor protein, translationally-controlled 1)
- GAPDH (glyceraldehyde-3-phosphate dehydrogenase)
- HSPA5 (heat shock protein family A (Hsp70) member 5)
- ERRFI1 (ERBB receptor feedback inhibitor 1)
- ACSL4 (acyl-CoA synthetase long chain family member 4)
- APOB (apolipoprotein B)
- TM4SF1 (transmembrane 4 L six family member 1)
- KDM3A (lysine demethylase 3A)
- RPS24 (ribosomal protein S24)
- APOA2 (apolipoprotein A2)
- HSP90B1 (heat shock protein 90 beta family member 1)
- ELL2 (elongation factor for RNA polymerase II 2)
- H1-0 (H1.0 linker histone)
- IGF2 (insulin like growth factor 2)
- FNDC3B (fibronectin type III domain containing 3B)
- TIMP1 (TIMP metallopeptidase inhibitor 1)
- SPTBN1 (spectrin beta, non-erythrocytic 1)
- TFPI (tissue factor pathway inhibitor)
- MT2A (metallothionein 2A)
- EXT1 (exostosin glycosyltransferase 1)
- SVIL (supervillin)
- ZMYND8 (zinc finger MYND-type containing 8)
- ENO1 (enolase 1)
- DCBLD2 (discoidin, CUB and LCCL domain containing 2)
- RPLP1 (ribosomal protein lateral stalk subunit P1)
- FMNL2 (formin like 2)
- WDR45B (WD repeat domain 45B)
- RPL34 (ribosomal protein L34)
- GPC3 (glypican 3)
- FTL (ferritin light chain)
- RPL12 (ribosomal protein L12)
- ATXN1 (ataxin 1)
- FRMD5 (FERM domain containing 5)
- GBE1 (1,4-alpha-glucan branching enzyme 1)
- CCL20 (C-C motif chemokine ligand 20)
- STAU1 (staufen double-stranded RNA binding protein 1)
- RPL35A (ribosomal protein L35a)
- FN1 (fibronectin 1)
- AKAP12 (A-kinase anchoring protein 12)
- ASPH (aspartate beta-hydroxylase)
- TMEM123 (transmembrane protein 123)
- RPS8 (ribosomal protein S8)
- ZNF292 (zinc finger protein 292)
- IRF2BP2 (interferon regulatory factor 2 binding protein 2)
- MAN1A1 (mannosidase alpha class 1A member 1)
- P4HA1 (prolyl 4-hydroxylase subunit alpha 1)
- VPS54 (VPS54 subunit of GARP complex)
- PNRC1 (proline rich nuclear receptor coactivator 1)
- IGFBP1 (insulin like growth factor binding protein 1)
- ERO1A (endoplasmic reticulum oxidoreductase 1 alpha)
- PGK1 (phosphoglycerate kinase 1)
- RPS6 (ribosomal protein S6)
- RPS27A (ribosomal protein S27a)
- SBF2 (SET binding factor 2)
- PEG3 (paternally expressed 3)
- ARFGEF2 (ARF guanine nucleotide exchange factor 2)
- RPS19 (ribosomal protein S19)
- TMSB10 (thymosin beta 10)
- RPLP0 (ribosomal protein lateral stalk subunit P0)
- RPS21 (ribosomal protein S21)
- RPS29 (ribosomal protein S29)
- NIPBL (NIPBL cohesin loading factor)
- YWHAZ (tyrosine 3-monooxygenase/tryptophan 5-monooxygenase activation protein zeta)
- PTTG1IP (PTTG1 interacting protein)
- RPL32 (ribosomal protein L32)
- NDRG1 (N-myc downstream regulated 1)
- PRELID2 (PRELI domain containing 2)
- RPS23 (ribosomal protein S23)
- NAMPT (nicotinamide phosphoribosyltransferase)
- KRT8 (keratin 8)
- OSMR (oncostatin M receptor)
- CD55 (CD55 molecule (Cromer blood group))
- RPL23 (ribosomal protein L23)
- KIAA1217 (KIAA1217)
- PARP4 (poly(ADP-ribose) polymerase family member 4)
- DTNA (dystrobrevin alpha)
- A2M (alpha-2-macroglobulin)
- ARID4B (AT-rich interaction domain 4B)
- INSIG2 (insulin induced gene 2)
- PDIA3 (protein disulfide isomerase family A member 3)
- AHNAK (AHNAK nucleoprotein)
- SLC41A2 (solute carrier family 41 member 2)
- S100A10 (S100 calcium binding protein A10)
- RPL11 (ribosomal protein L11)
- SEC31A (SEC31 homolog A, COPII component)
- LRMDA (leucine rich melanocyte differentiation associated)
- VIM (vimentin)
- FUS (FUS DNA/RNA binding protein)
- EPAS1 (endothelial PAS domain protein 1)
- RPLP2 (ribosomal protein lateral stalk subunit P2)
- RUNX1 (RUNX family transcription factor 1)
- ROBO1 (roundabout guidance receptor 1)
- GRK3 (G protein-coupled receptor kinase 3)
- TAX1BP1 (Tax1 binding protein 1)
- LRRTM4 (leucine rich repeat transmembrane neuronal 4)
- HOOK2 (hook microtubule tethering protein 2)
- RPS11 (ribosomal protein S11)
- PDE8A (phosphodiesterase 8A)
- MARCKS (myristoylated alanine rich protein kinase C substrate)
- RPL5 (ribosomal protein L5)
